Organism: Homo sapiens
Source: Harmonizome dataset NIBR DRUG-seq U2OS MoA Box Gene Expression Profiles
Set type: drug perturbation
Association: gene-drug perturbation associations by differential expression of gene following drug perturbation
Measurement: gene expression by RNA-seq

Increased expression (4):
TMSB10, RPL35, FAU, NDUFS7

Gene set: AA-94-OG89_0.01uM
Dose=0.01uM, Detrothyronine targeting THRA (Novartis, 71212)
Link: https://pubchem.ncbi.nlm.nih.gov/compound/71212
